Organism: Homo sapiens
Source: Enrichr library LINCS L1000 Chem Pert
Set type: genes differentially expressed after treatment with a drug or compound
Resource: https://clue.io/

Up-regulated or higher (89):
AASS ACTL7B ADCYAP1 ADD3 ADRA1A AGO2 AGRN ALDH18A1 ANP32A ANXA11 APEH APOE ARHGEF3 ARID5B ARPC2 ASRGL1 ATP5PF B9D2 BAZ2A BCKDK BCL10 C11orf71 CCDC22 CCDC59 CCKAR
CCL25 CCND1 CDHR1 CENPS CEP104 CFH CNOT3 CNOT8 CRBN DAZAP2 DERA DHRS7 DNAI2 ELAVL1 ELF5 EPB41L3 EPS8L1 ERLIN1 EZH2 FERRY3 FGA FOXC2 GLRA3 GOLGB1 HDC
HEY1 HMX1 HNF4G HNRNPA3 HOMER2 HSD17B11 HSP90B1 HSPH1 HUS1 IFI44L IGHM IRS4 ITGA2B ITGA5 IVNS1ABP KIF5C LIMCH1 MACF1 MBNL1 MELK MNAT1 MPIG6B NPAS1 NR0B2 NREP
NRG1 OTOF PHGDH PHKB POLD4 PRCP PYY STAT1 STX1A SYNGR3 UBQLN2 UTP25 VWA7 WASHC3

Down-regulated or lower (39):
ACSBG1, ADAM17, ADCK2, ADD3, AIF1, AKT1, ANO1, ARF6, ASAP3, ATP2A3, BPIFA1, CCT8L2, CCZ1, CDKN2D, CHIC2, CLDN18, COPZ1, DLD, EGFR, GABBR2, GRIN1, IMPG1, KCNN2, KPNA6, LINC01565,
NPRL3, NR4A2, NRSN2, NRTN, NTRK2, PLEKHH3, POP4, PTPN1, RPL23AP7, STAT5B, TIMM17B, WNT7A, WSB2, ZSCAN18

Gene set: CPC017 A375 6H-wr 216174-10.0
